# Acps Cytosine-Rich Polypyrimidine Cassette GSE71569 1

Organism: Homo sapiens
Source: Enrichr library RNAseq Automatic GEO Signatures Human
Set type: genes differentially expressed between conditions of a GEO RNA-seq study

Up-regulated or higher (250):
ASNS, SNHG33, HMCN1, HSPA1L, PTAFR, GAB2, PGLS, RNF144A, ST3GAL3, RACGAP1, SLC6A9, MRPL49, TSSK5P, RNF38, C4orf33, ZC3H6, PRDM11, SACK1A, PHGDH, RAB7B, ST6GALNAC2, VIPR2, DMAC2, RUMY4, BFSP1,
PSPH, MTHFD2, HOXC12, TF, EXOSC8, CMPK2, CCDC92, TMC5, PCK2, KNOP1P5, ASNSP1, PSAT1, H2AC11, IZUMO1, HCN2, RUMY3, DUSP13B, TRAF2, CENPBD2P, TMEM222, SLC7A8, BLVRA, RAPGEF1, RSAD2, PMAIP1,
AKT1S1, ZNF213, SOCS1, CBX5, RPL10A, ULBP1, BTG2, IDI1, COX4I1P2, GPC1, GUCA1B, BEND6, RPL32P29, AC024592.12, NKIRAS2, MRRF, ADM2, DHPS, ATF3, RBM3, NFKBIB, SMG5, ANKRD13C-DT, ATG2B, H2AC18,
MRAP2, NEK1, HERPUD1, TCF4, HMGCR, LMO4, GARS1, SBDSP1, RNF141, MORN4, MDM2, COQ5, YARS1, EI24, SLC1A4, AKR1A1, FUT1, PPP1R3F, RUMY2, CEBPB, H4C14, ZNF23, ANKHD1-EIF4EBP3, STC2, ITM2A,
TRAK2, TCP11L2, H3C14, H2BC11, ATF4, CNOT6, KLF6, PRR9, AC011043.1, MMAB, ENO1P4, DDIT4, CYB561A3, ACSM1, SLC7A11, MARS1, HOMEZ, RCSD1, CREG1, GOLGA3, CASP2, CARS1, MVK, PAK6, DGCR6L,
STK17A, TRIB3, SEMA4D, LNPK, SLC30A6, UBE2S, KANSL3, FGD1, EIF4B, RAB32, MROH8, HMGB2, TCAP, CH507-236L23.2, H2BC18, CH507-338C24.2, CSKMT, CEPT1, SLC3A2, MBNL2, PPP1R15A, TUBGCP5, HSD17B6, KRCC1, BBC3,
H3C10, DPYSL2, MCMDC2, CYB561, SNHG32, IDH1, BTG1, H3C15, DNAJB2, BCAT1, ARHGAP33, ORAI3, MAVS, RPSA, ACAT2, MAPK9, FAXDC2, RFPL1, C6orf89, FAM133B, EIF1, TTC14, RP11-177B4.1, QRICH2, INHBE,
TP73, IL1R1, SLC7A5, ALAS2, ANAPC16, ERG28, ALDH1L2, CTNNA2, GLYR1, PRAF2, MITF, METAP1D, MID1IP1, MLH1, IL18RAP, TMEM240, RP11-124L9.6, ARFIP2, NPL, NADK2, CHD2, HINFP, TES, GOLIM4, HBZ,
ZNF425, LBH, HMMR, RCN1, GRB10, SORCS1, PACSIN2, CEBPG, SESN2, GOLGA8CP, EFHC2, TRIQK, MVD, P2RY11, OVGP1, ZBTB1, PPCS, CDKN1C, PHPT1, BORCS8-MEF2B, E2F2, CHAC1, RP5-994D16.11, NUDT4, KCNAB1,
C12orf57, FECH, RNF24, CTH, AFF2, CNKSR1, TJP2, RPS2, MAP6D1, SRGAP2C, HACL1, HMGCS1, TFRC, GYPA, GLIS2, DAPP1, SC5D, H2AC13, GAS2, PCNA, TMEM14C, TMEM268, MSMO1, NARF, KHNYN

Down-regulated or lower (250):
SBF1, EML2, HIBADH, TARS2, MAN2B1, CASP9, PLCB3, AP1G2, KCNC3, EML3, FIBP, PPP1R12C, BCKDHA, EHMT2, LLGL1, APEH, TBL3, STAT5A, FLNA, MVB12A, ENTREP3, AKR7A2, CHID1, SLC26A6, DGAT1,
POLD1, SCRIB, SLX1A, ABCB8, SMPD2, PTPN18, TKFC, PTPRS, HMG20B, PHC1, MRM1, ANAPC2, HDAC10, OPLAH, SUMF2, FERMT3, PCBP2, ADGRV1, MST1R, GRIPAP1, NES, QARS, COQ8B, HSD3B7, ZNF276,
MIF, XRCC1, ITGA2B, SLC25A39, STX4, TFR2, ELMO3, MTG1, GLB1L2, ASAP3, VPS51, VAV1, GPAA1, ANKHD1, PLTP, MICALL1, KCNN4, APOBEC3C, AP2B1, PRKCD, NKG7, ILK, SHMT2, GDF11, RUSF1,
GPSM3, DHRS7, ARHGAP4, TYK2, RNF157, SAP25, PCBP1, RFXANK, TUBB4A, AP000347.2, GUSB, VARS2, CAPN15, PI4KAP2, TPP1, ADCY7, PLCG1, DNM1, ZNF512, CPSF1, DPP7, SPATA20, UAP1L1, SPAG7, APOBEC3B,
TMC6, TAF1C, PGGHG, LYPLA2, CSNK1E, ECD, SELENBP1, SLC38A7, LTBP3, ARHGEF1, GPR108, GMFG, FASN, DXO, DNM1P47, CPT1A, RNF123, FAHD2A, MRPS34, MATK, FHOD1, ADAMTSL4, GIPC1, RGL2, CST3,
PI4KAP1, FAAP20, GABBR1, TIMP1, PCSK7, SLC37A4, SLC75A1, ADAM15, TECPR1, TIMM23B, SLC6A8, TRABD, HAGHL, DDX41, CAPN12, KATNB1, SPRYD4, DDX39A, KRT10, LIMK1, UCP2, SYMPK, NSMCE4A, GIPR, TCIRG1,
MYO1C, ABHD14B, TRPM4, PPP2R1B, MAPK12, RASGRP4, MOGS, GGT7, MCAM, CHD3, NBEAL2, UNC13D, RFNG, BCORL1, IPO13, ATP13A2, CDAN1, DHRS1, STAT2, ECM1, TPM3P9, TELO2, TRAIP, TLN1, PLOD3,
CCDC61, NHERF2, PITPNM1, GALK1, PSTPIP2, DGKA, PLBD2, SLC17A7, PHKG2, RHOT2, FLOT1, CERCAM, GABRP, DOCK6, APOBEC3G, WDR24, NRROS, MAP4K2, IFI30, CCNG1, PLA2G6, ENO3, GOT1, PPT2, FCGR2A,
MAP3K6, TEX19, PRRC2B, STAT6, LZTR1, MICAL1, TGFB1, C2orf68, ASL, G6PD, HSPG2, TESMIN, UBA1, LRP10, ALDH16A1, HDGF, MED12, RECQL4, PRPF40B, IL23A, GDE1, FAHD2B, BTBD2, AC024937.6, AGRN,
SLCO4A1, ACSM3, RCN3, VPS16, ACADVL, AGBL5, PCGF2, HAUS5, RPS6KB2, DIRAS1, TMEM214, PCNX3, MYADM, GAD1, NAPRT, RENBP, SLC39A4, MYO3B, HDAC7, CH507-9B2.5, SHKBP1, LIMD2, DBN1, CAT, GP6

Study: GSE71569
